Tetracycline (hydrochloride)_NCI-H2030
Homo sapiens, Harmonizome dataset Tahoe Therapeutics Tahoe 100M Perturbation Atlas

Tetracycline (hydrochloride) perturbation in NCI-H2030 cell line (Tahoe Therapeutics)

Set type: drug perturbation
Association: gene-drug perturbation associations by differential expression of gene following drug perturbation
Measurement: gene expression by RNA-seq

Increased expression (100):
HSP90AA1 ROBO2 FTH1 ERBIN AKAP12 TOP2A RAD51B CMIP GBE1 TRIO TTC28 RPS12 SREK1 TBC1D8 SIPA1L1 NEBL EFNA5 HYOU1 PRR16 RPS3 CRIM1 MBNL1 CITED2 EIF5B EIF2S2
KMT2C EDIL3 RASSF8 PARD3 KIF5B CABIN1 STRN3 SPTBN1 FMNL2 FLNB PRKCE PHF20 PPP3CA IMMP2L MAML3 SBF2 RAI1 RPS17 DYNC1H1 PDIA3 EGR1 PYGL BNIP3L SPIRE1 SNX14
PTPRM PTPN12 UBASH3B NCEH1 GPRC5A PHLDA1 WWOX NUP153 KCNQ5 SRGAP1 CDKAL1 LPP MLLT10 MGAT5 SPIDR ITCH TPR SLC4A7 PPIG SP3 XPO1 RAP1GAP2 STC1 IRF2BPL PDE4D
PSMD7 TGFB2 RPS7 MKI67 SRPK2 DOCK5 GOLGA4 SRSF11 ARHGAP29 IWS1 MARCHF4 HDGF ERRFI1 WWC2 TMEM87A DDX46 SMARCC1 RNASEH2A DLGAP5 UAP1 CHD1 KTN1 TAF15 PRDX1 RAB6A

Decreased expression (100):
- GAPDH (glyceraldehyde-3-phosphate dehydrogenase)
- TM4SF1 (transmembrane 4 L six family member 1)
- ACTG1 (actin gamma 1)
- EIF1 (eukaryotic translation initiation factor 1)
- HSPA5 (heat shock protein family A (Hsp70) member 5)
- UBC (ubiquitin C)
- IER3 (immediate early response 3)
- TFPI2 (tissue factor pathway inhibitor 2)
- PABPC1 (poly(A) binding protein cytoplasmic 1)
- S100A10 (S100 calcium binding protein A10)
- PM20D1 (peptidase M20 domain containing 1)
- RPL23 (ribosomal protein L23)
- FTL (ferritin light chain)
- FGB (fibrinogen beta chain)
- DSCAM (DS cell adhesion molecule)
- CXCL8 (C-X-C motif chemokine ligand 8)
- POTEF (POTE ankyrin domain family member F)
- AP2B1 (adaptor related protein complex 2 subunit beta 1)
- DENND4A (DENN domain containing 4A)
- MKLN1 (muskelin 1)
- AHNAK (AHNAK nucleoprotein)
- ERO1A (endoplasmic reticulum oxidoreductase 1 alpha)
- RPL8 (ribosomal protein L8)
- COXFA4L3 (cytochrome c oxidase associated subunit FA4L3)
- HSP90B1 (heat shock protein 90 beta family member 1)
- RPL35A (ribosomal protein L35a)
- PTMA (prothymosin alpha)
- RPLP1 (ribosomal protein lateral stalk subunit P1)
- RPS27A (ribosomal protein S27a)
- ITGB1 (integrin subunit beta 1)
- RPL19 (ribosomal protein L19)
- NAMPT (nicotinamide phosphoribosyltransferase)
- USP3 (ubiquitin specific peptidase 3)
- RPS23 (ribosomal protein S23)
- RPS21 (ribosomal protein S21)
- YBX1 (Y-box binding protein 1)
- S100A6 (S100 calcium binding protein A6)
- RPS15 (ribosomal protein S15)
- RPS4Y1 (ribosomal protein S4 Y-linked 1)
- MT2A (metallothionein 2A)
- GRAMD1B (GRAM domain containing 1B)
- SLC38A1 (solute carrier family 38 member 1)
- RPL4 (ribosomal protein L4)
- SF3B2 (splicing factor 3b subunit 2)
- FAM168A (family with sequence similarity 168 member A)
- RAB1A (RAB1A, member RAS oncogene family)
- DDX5 (DEAD-box helicase 5)
- VIM (vimentin)
- PDIA6 (protein disulfide isomerase family A member 6)
- RAD21 (RAD21 cohesin complex component)
- TFG (trafficking from ER to golgi regulator)
- ANXA2 (annexin A2)
- HNRNPA2B1 (heterogeneous nuclear ribonucleoprotein A2/B1)
- NPM1 (nucleophosmin 1)
- CALR (calreticulin)
- TPT1 (tumor protein, translationally-controlled 1)
- CCT5 (chaperonin containing TCP1 subunit 5)
- EIF4A2 (eukaryotic translation initiation factor 4A2)
- FXR1 (FMR1 autosomal homolog 1)
- PSMD14 (proteasome 26S subunit, non-ATPase 14)
- EIF4A1 (eukaryotic translation initiation factor 4A1)
- SLC2A3 (solute carrier family 2 member 3)
- OSBPL9 (oxysterol binding protein like 9)
- RPS19 (ribosomal protein S19)
- TRMT112 (tRNA methyltransferase activator subunit 11-2)
- BASP1 (brain abundant membrane attached signal protein 1)
- HNRNPU (heterogeneous nuclear ribonucleoprotein U)
- JAK1 (Janus kinase 1)
- ZFAND3 (zinc finger AN1-type containing 3)
- ASPH (aspartate beta-hydroxylase)
- TMSB10 (thymosin beta 10)
- NAP1L1 (nucleosome assembly protein 1 like 1)
- HNRNPC (heterogeneous nuclear ribonucleoprotein C)
- SDC4 (syndecan 4)
- RPL34 (ribosomal protein L34)
- CALM2 (calmodulin 2)
- ASTN2 (astrotactin 2)
- RPS29 (ribosomal protein S29)
- STAT3 (signal transducer and activator of transcription 3)
- LOC112694756 (uncharaterized LOC112694756)
- YWHAE (tyrosine 3-monooxygenase/tryptophan 5-monooxygenase activation protein epsilon)
- RBM39 (RNA binding motif protein 39)
- CANX (calnexin)
- MAP1LC3B (microtubule associated protein 1 light chain 3 beta)
- SRGN (serglycin)
- EEF2 (eukaryotic translation elongation factor 2)
- RPS5 (ribosomal protein S5)
- RPL32 (ribosomal protein L32)
- ZNF292 (zinc finger protein 292)
- RPS11 (ribosomal protein S11)
- ATP5F1B (ATP synthase F1 subunit beta)
- IFRD1 (interferon related developmental regulator 1)
- TXNRD1 (thioredoxin reductase 1)
- CYP1B1 (cytochrome P450 family 1 subfamily B member 1)
- DEK (DEK proto-oncogene)
- RSL1D1 (ribosomal L1 domain containing 1)
- OLA1 (Obg like ATPase 1)
- RHEB (Ras homolog, mTORC1 binding)
- MACF1 (microtubule actin crosslinking factor 1)
- HLA-B (major histocompatibility complex, class I, B)
